# prilocaine-3624

Organism: Homo sapiens
Source: Harmonizome dataset CMAP Signatures of Differentially Expressed Genes for Small Molecules
Set type: small molecule perturbation
Association: gene-small molecule associations by differential expression of gene following small molecule perturbation
Measurement: gene expression by microarray

Increased expression (100):
RPS4Y1 EXOSC1 ZSWIM1 RTCA KLHL25 LPAR1 TTC39A ELF5 ACSBG1 SCAND2P OPCML TRIM10 MRTFA SLC14A2 DLK2 SLC12A4 EPHB6 CTBP2 CLEC1A CD79B ARC BAIAP3 CLBA1 MPP1 ACO2
TRIP6 GABRB2 CNMD DYRK1A ITGA7 NPFF IGF1R L3MBTL1 S100A8 RUFY2 SPHK2 LOC399491 CEP41 PARVB DYNC1LI2 CASP10 SULT4A1 MS4A6A SPDEF TGFA ADAM28 KLF13 KRT2 DBF4B CYP2D6
GPER1 CCN2 PLVAP NOP14-AS1 SCNN1A SLC8A1 NR4A1 SLC9A8 IGLJ3 TCF7L1 TCEAL2 OGDHL SZT2 CYP3A7 SSBP1 SFI1 SRGAP3 CD4 SLC6A2 PDGFC FLRT2 RND2 HYAL3 BLTP1 MAP4
TMOD1 ZNF362 GJA4 COL6A1 LRRC37A3 FN1 ELP6 DEFA4 S100A7 PTK2B CYP2C9 POU5F1B LTC4S DPY19L1 SIPA1 TSC2 MUC5B EFR3B UPF3A CA1 FYB1 PLIN2 CD22 HTR2A HEXA-AS1

Decreased expression (100):
- PLEKHO2 (pleckstrin homology domain containing O2)
- ZMAT5 (zinc finger matrin-type 5)
- ATAD5 (ATPase family AAA domain containing 5)
- DPM2 (dolichyl-phosphate mannosyltransferase subunit 2, regulatory)
- NALF1 (NALCN channel auxiliary factor 1)
- DNMT3A (DNA methyltransferase 3 alpha)
- F2R (coagulation factor II thrombin receptor)
- PDPR (pyruvate dehydrogenase phosphatase regulatory subunit)
- PLPP2 (phospholipid phosphatase 2)
- ADGRE5 (adhesion G protein-coupled receptor E5)
- PSENEN (presenilin enhancer, gamma-secretase subunit)
- MOB3B (MOB kinase activator 3B)
- VIPR1 (vasoactive intestinal peptide receptor 1)
- DBNDD1 (dysbindin domain containing 1)
- LMCD1 (LIM and cysteine rich domains 1)
- C1orf105 (chromosome 1 open reading frame 105)
- LNPEP (leucyl and cystinyl aminopeptidase)
- ANKFY1 (ankyrin repeat and FYVE domain containing 1)
- CEP72 (centrosomal protein 72)
- QTRT1 (queuine tRNA-ribosyltransferase catalytic subunit 1)
- MPDU1 (mannose-P-dolichol utilization defect 1)
- EPB41L5 (erythrocyte membrane protein band 4.1 like 5)
- CBL (Cbl proto-oncogene)
- ZBTB48 (zinc finger and BTB domain containing 48)
- ST3GAL5 (ST3 beta-galactoside alpha-2,3-sialyltransferase 5)
- MITF (melanocyte inducing transcription factor)
- TESK2 (testis associated actin remodelling kinase 2)
- MCC (MCC regulator of Wnt signaling pathway)
- SLC8B1 (solute carrier family 8 member B1)
- SCGB2A2 (secretoglobin family 2A member 2)
- SERPINA3 (serpin family A member 3)
- ADAM15 (ADAM metallopeptidase domain 15)
- CNTN1 (contactin 1)
- ITGA3 (integrin subunit alpha 3)
- SH3GLB2 (SH3 domain containing GRB2 like, endophilin B2)
- VAX2 (ventral anterior homeobox 2)
- MICAL1 (microtubule associated monooxygenase, calponin and LIM domain containing 1)
- GTF2I (general transcription factor IIi)
- TMEM209 (transmembrane protein 209)
- TNFRSF12A (TNF receptor superfamily member 12A)
- QPCTL (glutaminyl-peptide cyclotransferase like)
- HMOX1 (heme oxygenase 1)
- CDK3 (cyclin dependent kinase 3)
- BAHCC1 (BAH domain and coiled-coil containing 1)
- RAC3 (Rac family small GTPase 3)
- C8orf44 (chromosome 8 putative open reading frame 44)
- EPN1 (epsin 1)
- KCTD7 (potassium channel tetramerization domain containing 7)
- SLC35H1 (solute carrier family 35 member H1)
- EHMT1 (euchromatic histone lysine methyltransferase 1)
- TBC1D19 (TBC1 domain family member 19)
- XDH (xanthine dehydrogenase)
- TOP6BL (TOP6B like initiator of meiotic double strand breaks)
- USP20 (ubiquitin specific peptidase 20)
- ACSF2 (acyl-CoA synthetase family member 2)
- FRK (fyn related Src family tyrosine kinase)
- CDK6 (cyclin dependent kinase 6)
- SIX1 (SIX homeobox 1)
- KDELR1 (KDEL endoplasmic reticulum protein retention receptor 1)
- ALOX15 (arachidonate 15-lipoxygenase)
- TSPAN1 (tetraspanin 1)
- JMJD4 (jumonji domain containing 4)
- PIP5K1A (phosphatidylinositol-4-phosphate 5-kinase type 1 alpha)
- CORT (cortistatin)
- CDC37 (cell division cycle 37, HSP90 cochaperone)
- CD3D (CD3 delta subunit of T-cell receptor complex)
- FKBP5 (FKBP prolyl isomerase 5)
- RGS2 (regulator of G protein signaling 2)
- TFAP4 (transcription factor AP-4)
- BTBD2 (BTB domain containing 2)
- H2AC18 (H2A clustered histone 18)
- KITLG (KIT ligand)
- HTR1E (5-hydroxytryptamine receptor 1E)
- LOXL3 (lysyl oxidase like 3)
- ERF (ETS2 repressor factor)
- RGS17 (regulator of G protein signaling 17)
- MUL1 (mitochondrial E3 ubiquitin protein ligase 1)
- TMEM53 (transmembrane protein 53)
- YY2 (YY2 transcription factor)
- PLD2 (phospholipase D2)
- SLC7A2 (solute carrier family 7 member 2)
- ASH1L (ASH1 like histone lysine methyltransferase)
- USP27X (ubiquitin specific peptidase 27 X-linked)
- FUZ (fuzzy planar cell polarity protein)
- RIPK1 (receptor interacting serine/threonine kinase 1)
- KCTD20 (potassium channel tetramerization domain containing 20)
- INKA2 (inka box actin regulator 2)
- USB1 (U6 snRNA biogenesis phosphodiesterase 1)
- PRR4 (proline rich 4)
- SYTL2 (synaptotagmin like 2)
- CLSTN2 (calsyntenin 2)
- PDK1 (pyruvate dehydrogenase kinase 1)
- CACNA1H (calcium voltage-gated channel subunit alpha1 H)
- CHAC1 (ChaC glutathione specific gamma-glutamylcyclotransferase 1)
- CWF19L1 (CWF19 like cell cycle control factor 1)
- LPXN (leupaxin)
- BSG (basigin (Ok blood group))
- RNF208 (ring finger protein 208)
- MTA2 (metastasis associated 1 family member 2)
- EFNA3 (ephrin A3)
